# Telmisartan

Organism: Homo sapiens
Source: Enrichr library Proteomics Drug Atlas 2023
Set type: proteins whose abundance changes after treatment with a compound
Resource: https://www.nature.com/articles/s41587-022-01539-0

Up-regulated or higher (144):
- ABHD4 (abhydrolase domain containing 4, N-acyl phospholipase B)
- ADIRF (adipogenesis regulatory factor)
- ALAS1 (5'-aminolevulinate synthase 1)
- ALG3 (ALG3 alpha-1,3- mannosyltransferase)
- ALKBH5 (alkB homolog 5, RNA demethylase)
- AMPD1 (adenosine monophosphate deaminase 1)
- ANGPTL4 (angiopoietin like 4)
- ATF6 (activating transcription factor 6)
- ATL1 (atlastin GTPase 1)
- ATP5PD (ATP synthase peripheral stalk subunit d)
- ATP5PF (ATP synthase peripheral stalk subunit F6)
- ATXN7L2 (ataxin 7 like 2)
- ATXN7L3B (ataxin 7 like 3B)
- AZIN1 (antizyme inhibitor 1)
- B4GALT2 (beta-1,4-galactosyltransferase 2)
- BAG4 (BAG cochaperone 4)
- BANF1 (barrier to autointegration nuclear assembly factor 1)
- BBS10 (Bardet-Biedl syndrome 10)
- BCLAF3 (BCLAF1 and THRAP3 family member 3)
- BMPR1B (bone morphogenetic protein receptor type 1B)
- CACUL1 (CDK2 associated cullin domain 1)
- CAMTA2 (calmodulin binding transcription activator 2)
- CBLC (Cbl proto-oncogene C)
- CCDC9B (coiled-coil domain containing 9B)
- CCNDBP1 (cyclin D1 binding protein 1)
- CENPH (centromere protein H)
- CHCHD4 (coiled-coil-helix-coiled-coil-helix domain containing 4)
- COMMD8 (COMM domain containing 8)
- COX5A (cytochrome c oxidase subunit 5A)
- CREB3L2 (cAMP responsive element binding protein 3 like 2)
- CRYBG2 (crystallin beta-gamma domain containing 2)
- CWC15 (CWC15 spliceosome associated protein)
- DDX19A (DEAD-box helicase 19A)
- DESI1 (desumoylating isopeptidase 1)
- DNAL4 (dynein axonemal light chain 4)
- E2F7 (E2F transcription factor 7)
- ELFN2 (extracellular leucine rich repeat and fibronectin type III domain containing 2)
- ELK4 (ETS transcription factor ELK4)
- EPM2AIP1 (EPM2A interacting protein 1)
- FAM124A (family with sequence similarity 124 member A)
- FANCF (FA complementation group F)
- FAU (FAU ubiquitin like and ribosomal protein S30 fusion)
- FCHO1 (FCH and mu domain containing endocytic adaptor 1)
- FDFT1 (farnesyl-diphosphate farnesyltransferase 1)
- FUNDC1 (FUN14 domain containing 1)
- GID8 (GID complex subunit 8 homolog)
- GRTP1 (growth hormone regulated TBC protein 1)
- GTSF1 (gametocyte specific factor 1)
- HECA (HECA ribonucleoprotein granule regulator)
- HMCES (5-hydroxymethylcytosine binding, ES cell specific)
- HNRNPU (heterogeneous nuclear ribonucleoprotein U)
- HSPBAP1 (HSPB1 associated protein 1)
- ID1 (inhibitor of DNA binding 1)
- INPP5E (inositol polyphosphate-5-phosphatase E)
- ITPRIPL2 (ITPRIP like 2)
- JDP2 (Jun dimerization protein 2)
- JPT1 (Jupiter microtubule associated homolog 1)
- KCTD12 (potassium channel tetramerization domain containing 12)
- KDM5B (lysine demethylase 5B)
- KIAA1143 (KIAA1143)
- LNX2 (ligand of numb-protein X 2)
- LONP2 (lon peptidase 2, peroxisomal)
- LTBP1 (latent transforming growth factor beta binding protein 1)
- LYRM1 (LYR motif containing 1)
- MARCHF6 (membrane associated ring-CH-type finger 6)
- MARVELD3 (MARVEL domain containing 3)
- MED19 (mediator complex subunit 19)
- MED7 (mediator complex subunit 7)
- MED8 (mediator complex subunit 8)
- MIF4GD (MIF4G domain containing)
- MLLT6 (MLLT6, PHD finger containing)
- MRPL12 (mitochondrial ribosomal protein L12)
- MRPL50 (mitochondrial ribosomal protein L50)
- MSH5 (mutS homolog 5)
- MT1F (metallothionein 1F)
- MT2A (metallothionein 2A)
- MYC (MYC proto-oncogene, bHLH transcription factor)
- MYCBP (MYC binding protein)
- MYL3 (myosin light chain 3)
- NAA40 (N-alpha-acetyltransferase 40, NatD catalytic subunit)
- NBPF20 (NBPF member 20)
- NIN (ninein)
- NOP10 (NOP10 ribonucleoprotein)
- NOP16 (NOP16 nucleolar protein)
- ONECUT2 (one cut homeobox 2)
- PAQR7 (progestin and adipoQ receptor family member 7)
- PDGFA (platelet derived growth factor subunit A)
- PEX5 (peroxisomal biogenesis factor 5)
- PEX7 (peroxisomal biogenesis factor 7)
- PFDN4 (prefoldin subunit 4)
- PIGX (phosphatidylinositol glycan anchor biosynthesis class X)
- PLEKHA7 (pleckstrin homology domain containing A7)
- PLIN2 (perilipin 2)
- POLR2J (RNA polymerase II subunit J)
- POMP (proteasome maturation protein)
- PPFIBP1 (PPFIB scaffold protein 1)
- PREX1 (phosphatidylinositol-3,4,5-trisphosphate dependent Rac exchange factor 1)
- RAD51 (RAD51 recombinase)
- RBAK (RB associated KRAB zinc finger)
- RGPD2 (RANBP2 like and GRIP domain containing 2)
- RNPEPL1 (arginyl aminopeptidase like 1)
- RPE (ribulose-5-phosphate-3-epimerase)
- RPS26 (ribosomal protein S26)
- RTN1 (reticulon 1)
- RUFY3 (RUN and FYVE domain containing 3)
- SH3D19 (SH3 domain containing 19)
- SLC25A38 (solute carrier family 25 member 38)
- SLC25A39 (solute carrier family 25 member 39)
- SLC39A4 (solute carrier family 39 member 4)
- SMTN (smoothelin)
- SP110 (SP110 nuclear body protein)
- SPIN4 (spindlin family member 4)
- SRRD (SRR1 domain containing)
- SUPT7L (SPT7 like, STAGA complex subunit gamma)
- TCF3 (transcription factor 3)
- TCP11L1 (t-complex 11 like 1)
- TIGD1 (tigger transposable element derived 1)
- TLE2 (TLE family member 2, transcriptional corepressor)
- TMEM63A (transmembrane protein 63A)
- TMSB10 (thymosin beta 10)
- TRAPPC6A (trafficking protein particle complex subunit 6A)
- TTC27 (tetratricopeptide repeat domain 27)
- UPP1 (uridine phosphorylase 1)
- VWA5A (von Willebrand factor A domain containing 5A)
- YAE1 (YAE1 maturation factor of ABCE1)
- YEATS4 (YEATS domain containing 4)
- ZBTB8A (zinc finger and BTB domain containing 8A)
- ZFP30 (ZFP30 zinc finger protein)
- ZFYVE26 (zinc finger FYVE-type containing 26)
- ZNF14 (zinc finger protein 14)
- ZNF185 (zinc finger protein 185 with LIM domain)
- ZNF22 (zinc finger protein 22)
- ZNF251 (zinc finger protein 251)
- ZNF282 (zinc finger protein 282)
- ZNF319 (zinc finger protein 319)
- ZNF354A (zinc finger protein 354A)
- ZNF445 (zinc finger protein 445)
- ZNF561 (zinc finger protein 561)
- ZNF566 (zinc finger protein 566)
- ZNF627 (zinc finger protein 627)
- ZNF721 (zinc finger protein 721)
- ZNF76 (zinc finger protein 76)
- ZNF791 (zinc finger protein 791)
- ZNF92 (zinc finger protein 92)

Down-regulated or lower (148):
- ABCB4 (ATP binding cassette subfamily B member 4)
- ABHD2 (abhydrolase domain containing 2, acylglycerol lipase)
- ABHD3 (abhydrolase domain containing 3, phospholipase)
- ACP1 (acid phosphatase 1)
- ACVR1B (activin A receptor type 1B)
- AFF1 (ALF transcription elongation factor 1)
- ARHGEF26 (Rho guanine nucleotide exchange factor 26)
- ARHGEF4 (Rho guanine nucleotide exchange factor 4)
- BMPR2 (bone morphogenetic protein receptor type 2)
- CCDC102A (coiled-coil domain containing 102A)
- CCDC158 (coiled-coil domain containing 158)
- CD63 (CD63 molecule)
- CHST7 (carbohydrate sulfotransferase 7)
- CIAO2B (cytosolic iron-sulfur assembly component 2B)
- CKM (creatine kinase, M-type)
- CNTNAP1 (contactin associated protein 1)
- COL13A1 (collagen type XIII alpha 1 chain)
- COL17A1 (collagen type XVII alpha 1 chain)
- CRIM1 (cysteine rich transmembrane BMP regulator 1)
- CRYM (crystallin mu)
- CSNK2B (casein kinase 2 beta)
- CST3 (cystatin C)
- CTDNEP1 (CTD nuclear envelope phosphatase 1)
- CTSB (cathepsin B)
- CYB561 (cytochrome b561)
- CYB5D2 (cytochrome b5 domain containing 2)
- CYP51A1 (cytochrome P450 family 51 subfamily A member 1)
- DAD1 (defender against cell death 1)
- DMD (dystrophin)
- DNAH5 (dynein axonemal heavy chain 5)
- DOCK3 (dedicator of cytokinesis 3)
- DSCAML1 (DS cell adhesion molecule like 1)
- EGR1 (early growth response 1)
- ELP5 (elongator acetyltransferase complex subunit 5)
- EMP3 (epithelial membrane protein 3 (MAM blood group))
- EPB41L5 (erythrocyte membrane protein band 4.1 like 5)
- ESD (esterase D)
- F2RL1 (F2R like trypsin receptor 1)
- FAM185A (family with sequence similarity 185 member A)
- FAM89A (family with sequence similarity 89 member A)
- FAR1 (fatty acyl-CoA reductase 1)
- FARP2 (FERM, ARH/RhoGEF and pleckstrin domain protein 2)
- FBXO2 (F-box protein 2)
- FGFBP1 (fibroblast growth factor binding protein 1)
- FOXO1 (forkhead box O1)
- GAMT (guanidinoacetate N-methyltransferase)
- GEM (GTP binding protein overexpressed in skeletal muscle)
- GLMP (glycosylated lysosomal membrane protein)
- GLO1 (glyoxalase I)
- GPATCH2L (G-patch domain containing 2 like)
- GRB14 (growth factor receptor bound protein 14)
- HBA1 (hemoglobin subunit alpha 1)
- HCCS (holocytochrome c synthase)
- HDAC5 (histone deacetylase 5)
- HMGCR (3-hydroxy-3-methylglutaryl-CoA reductase)
- HSCB (HscB mitochondrial iron-sulfur cluster cochaperone)
- HSH2D (hematopoietic SH2 domain containing)
- HSPB1 (heat shock protein family B (small) member 1)
- HYKK (hydroxylysine kinase)
- IER3IP1 (immediate early response 3 interacting protein 1)
- IQCB1 (IQ motif containing B1)
- ISYNA1 (inositol-3-phosphate synthase 1)
- ITGAM (integrin subunit alpha M)
- ITPA (inosine triphosphatase)
- JAG1 (jagged canonical Notch ligand 1)
- JMJD8 (jumonji domain containing 8)
- KIAA1210 (KIAA1210)
- LRP1 (LDL receptor related protein 1)
- LRRC45 (leucine rich repeat containing 45)
- LYPLA1 (lysophospholipase 1)
- MAP2K5 (mitogen-activated protein kinase kinase 5)
- MARCKS (myristoylated alanine rich protein kinase C substrate)
- MED12L (mediator complex subunit 12L)
- MICOS10 (mitochondrial contact site and cristae organizing system subunit 10)
- MKS1 (MKS transition zone complex subunit 1)
- MLX (MAX dimerization protein MLX)
- MMP14 (matrix metallopeptidase 14)
- MPDU1 (mannose-P-dolichol utilization defect 1)
- MRPL41 (mitochondrial ribosomal protein L41)
- MRPL57 (mitochondrial ribosomal protein L57)
- MRPS14 (mitochondrial ribosomal protein S14)
- MRPS23 (mitochondrial ribosomal protein S23)
- NAGS (N-acetylglutamate synthase)
- NCKAP5L (NCK associated protein 5 like)
- NCOA1 (nuclear receptor coactivator 1)
- NDUFA3 (NADH:ubiquinone oxidoreductase subunit A3)
- NEBL (nebulette)
- NECTIN2 (nectin cell adhesion molecule 2)
- NECTIN3 (nectin cell adhesion molecule 3)
- NHSL1 (NHS like 1)
- NPDC1 (neural proliferation, differentiation and control 1)
- NPW (neuropeptide W)
- NT5C (5', 3'-nucleotidase, cytosolic)
- OAF (out at first homolog)
- OPA3 (outer mitochondrial membrane lipid metabolism regulator OPA3)
- P4HA1 (prolyl 4-hydroxylase subunit alpha 1)
- PER1 (period circadian regulator 1)
- POLR2L (RNA polymerase II, I and III subunit L)
- POMT1 (protein O-mannosyltransferase 1)
- PPM1H (protein phosphatase, Mg2+/Mn2+ dependent 1H)
- PRX (periaxin)
- PSEN2 (presenilin 2)
- PSMC1 (proteasome 26S subunit, ATPase 1)
- PTPRB (protein tyrosine phosphatase receptor type B)
- PTRH1 (peptidyl-tRNA hydrolase 1 homolog)
- RAB30 (RAB30, member RAS oncogene family)
- REV3L (REV3 like, DNA directed polymerase zeta catalytic subunit)
- RNASET2 (ribonuclease T2)
- RPL34 (ribosomal protein L34)
- S100A6 (S100 calcium binding protein A6)
- SCARB2 (scavenger receptor class B member 2)
- SEC61A2 (SEC61 translocon subunit alpha 2)
- SERINC1 (serine incorporator 1)
- SLC38A2 (solute carrier family 38 member 2)
- SLC6A6 (solute carrier family 6 member 6)
- SMARCC2 (SWI/SNF related BAF chromatin remodeling complex subunit C2)
- SPPL2B (signal peptide peptidase like 2B)
- SPTA1 (spectrin alpha, erythrocytic 1)
- STARD5 (StAR related lipid transfer domain containing 5)
- STEAP1 (STEAP family member 1)
- SZT2 (SZT2 subunit of KICSTOR complex)
- TAF1D (TATA-box binding protein associated factor, RNA polymerase I subunit D)
- TDRD9 (tudor domain containing 9)
- TEAD2 (TEA domain transcription factor 2)
- TIMM10B (translocase of inner mitochondrial membrane 10B)
- TINAGL1 (tubulointerstitial nephritis antigen like 1)
- TMEM248 (transmembrane protein 248)
- TMEM41B (transmembrane protein 41B)
- TMEM97 (transmembrane protein 97)
- TNFSF9 (TNF superfamily member 9)
- TNS4 (tensin 4)
- TRIB3 (tribbles pseudokinase 3)
- TRMO (tRNA methyltransferase O)
- TSPAN3 (tetraspanin 3)
- UBE2I (ubiquitin conjugating enzyme E2 I)
- UGCG (UDP-glucose ceramide glucosyltransferase)
- UNC119 (unc-119 lipid binding chaperone)
- UNC119B (unc-119 lipid binding chaperone B)
- USP43 (ubiquitin specific peptidase 43)
- VCPKMT (valosin containing protein lysine methyltransferase)
- WSB1 (WD repeat and SOCS box containing 1)
- XIRP2 (xin actin binding repeat containing 2)
- XRCC5 (X-ray repair cross complementing 5)
- ZMAT5 (zinc finger matrin-type 5)
- ZMYM6 (zinc finger MYM-type containing 6)
- ZNF532 (zinc finger protein 532)
- ZNF865 (zinc finger protein 865)
- ZNRF1 (zinc and ring finger 1)
